Set: HYPOCHLOROUS ACID 24341 human GSE11630 sample 3198
Species: Homo sapiens
Database: Enrichr library Drug Perturbations from GEO
Study: GSE11630
Set type: genes differentially expressed after treatment with a drug or compound
Resource: http://www.ncbi.nlm.nih.gov/geo/

Up-regulated or higher (196):
ACTB, ACTG1, ADAM9, ALDH1A3, ALDH3A1, ALDOA, ANXA2, ANXA2P2, AOPEP, APOL1, AQP3, AQP5, ARL6IP1, ARPC3, ATP1B1, ATP6V0D1, B2M, BNIP3, CALM1, CCL20, CD63, CETN2, CFL1, CHCHD2, CLDN7,
CNBP, CNOT7, COX6A1, COX6C, CYP1A1, CYP1B1, DBI, DEFB4A, DYNLL1, EEF1A1, EEF1A1P9, EIF3CL, EMC7, FDPS, GAPDH, GHITM, GLRX, GSTP1, H2AC19, HLA-A, HLA-B, HLA-DQB1, HLA-DRB5, HMGB3, HNRNPA1P10,
HNRNPAB, HSD17B2, HSP90AA1, HSPA8, HUWE1, ID1, ID2, ID3, IDH1, IDI1, IL1B, IL32, IL36G, IVL, KRT14, KRT17, KRT18, KRT23, KRT6A, KRT6B, KRT7, LDHA, LTF, MIF, MMP7,
MRPL33, MRPS7, MT1H, MT2A, MTCH1, MTCH2, MYL12A, MYL12B, MYL6, NACA, NDUFA1, NDUFA13, NDUFS6, NEDD8, NME1, NME1-NME2, NUCLEOLIN, NUPR1, OCA2, ODC1, PABPC3, PDCD10, PDHB, PFKP, PGAM1,
PI3, PLP2, POLR2I, POLR2J2, PPIA, PRDX1, PTGES3, RAB5IF, RACK1, RAD23B, RARS1, RPL11, RPL13, RPL13AP6, RPL17, RPL18AP3, RPL19, RPL22, RPL23A, RPL27A, RPL32, RPL34, RPL35, RPL36A, RPL37,
RPL41, RPL5, RPL7A, RPL9, RPLP0P6, RPLP1, RPLP2, RPS12, RPS13, RPS14, RPS14P3, RPS15, RPS15A, RPS16, RPS18, RPS23, RPS29, RPS3, RPS3A, RPS4Y1, RPS6, RPS9, RTN4, S100A10, S100A11,
S100A2, S100A4, S100A7, S100A8, S100A9, SAA2, SAT1, SERPINA3, SERPINB1, SERPINB2, SERPINB4, SFN, SHLD2, SLC3A2, SLC7A5, SLIRP, SNRPG, SPRR1B, SPRR2B, SRP9, SRPRA, STRAP, TALDO1, TBCA, TMSB10,
TMSB4X, TPPP3, TPT1, TUBA1A, TUBA1B, TUBA1C, TUBB3, TUBB4B, TXN, TXNRD1, U2AF1, UBC, UFC1, UFD1, UGT1A10, UGT1A4, UQCRB, VDAC2, WBP11, WFDC2, ZNF706

Down-regulated or lower (404):
ROBO1, TIPARP, CMTM6, EEF2, RAB25, CKS2, ELF3, PTPRZ1, NARS1, LMBRD1, ATP6V0E1, ACTR10, IFIT2, RHOA, UQCR10, LCN2, CSTB, TNFRSF21, SCGB1A1, TMT1A, IGFBP7, KRT10, IDO1, TXNIP, ASAH1,
PNRC2, EFEMP1, CP, PODXL, TSC22D1, YTHDF3, RPS21, ARL6IP5, TRIM8, COX8A, ABCD3, LRP10, MICU2, HMGN1, SNRPD2, IFITM3, CORO1C, PNN, MFSD1, MMADHC, CPD, IFI44, IFI16, TM9SF2, GSN,
EPHX1, RPL36AL, LIMA1, ITM2B, NPC2, CLEC7A, CRYBG1, KLHL2, HMGB1, UPK1B, GPR87, IMPDH2, ITGA6, BIRC2, GSTA1, BIK, CYFIP1, TXNL1, TMPRSS4, GPD1L, MMP10, RND3, SLPI, TCEAL9, TMBIM6,
SOD2, PLPP1, LGALS1, TUFM, LSM1, CNIH1, ATRAID, GPRC5A, TSPAN6, F3, ARPC5, MORF4L2, SF3B2, PPP1CC, CDK2AP1, CNDP2, RPS27A, PPT1, MAT2B, SSR2, ZNF146, PLSCR1, DHRS9, HNRNPA2B1, NPTN,
PDLIM1, RPL23, SSR4, JUP, MATR3, SGK1, LAMTOR5, RPL15, VAMP8, PAPSS1, DDIT4, PRNP, LITAF, HNRNPC, RPL10A, FNDC3B, CYB5R1, ATP6AP2, CREG1, NAE1, MAGED1, STATH, CDH1, LIPA, VAPA,
LPAR6, ALDH9A1, FAT1, KRT15, STOM, H3P6, SERINC1, CCDC90B, TAX1BP3, MSMB, POLR1D, HCAR3, LIMS1, PSMA4, CEBPB, IFIT3, LAMTOR3, OSBPL9, SERPINE2, LDHB, ISG15, XBP1, ATP6V1A, HNRNPR, YWHAB,
PABPC4, PSCA, FTL, CFI, CYCS, MIR21, CYP2B7P, SDCBP, ARL8B, TOB1, SULT1A1, TOM1L1, RPS5, MKNK2, AGL, NONO, MMP13, PUM1, EPHA2, PMAIP1, PFN2, RPN2, TSPAN1, S100P, ATP5F1A,
ERH, PPP4R1, CCND3, SP3, PPA2, CD74, ADH1C, ALDH1A1, ACKR3, HERC6, DDX1, MDH1, DNAJA1, EPAS1, TRIM22, HLA-DRB1, DDX60, MORF4L1, KARS1, SARAF, ATP1A1, PPA1, SYPL1, AGR2, ATP1B3,
SELENBP1, PLAAT4, JAK1, CYB5A, TMED10, LAPTM4B, RIGI, ENTPD3, AKR1B10, APP, RPL13A, TMEM45A, PAM, DHCR24, BPGM, COX7A2, CLNS1A, RCBTB2, CTSC, AP3S1, RPS7, PDCD4, RIN2, BTF3, RNPEP,
INAVA, NHERF1, ADRB2, PON2, MGST3, CYBA, SLC2A1, GOLM1, PLXNB2, PDZK1IP1, CEACAM6, PSMA6, CLCA2, FHL2, CHP1, ATF4, PRSS23, GNG5, HIF1A, FAM3C, EPCAM, GJA1, DPM1, HSPE1, NR2F2,
KIAA0513, IRS1, METTL9, CHMP5, VPS26A, NDUFB5, GRN, IER5, CTSH, DYNC1I2, ADH5, RARRES1, RPL39, RBBP8, CD81, BHLHE40, CLTC, BAG3, SLC38A2, SCP2, PLS3, SSR1, MALL, TMEM123, CCT4,
UBA3, ADM, RIPK4, EIF3L, NBPF10, GNG10, RAC1, DAD1, LGALS3BP, LSM7, COPB1, RBP1, NXN, TNFAIP8, RAP1A, FXYD3, CHMP3, LY6D, IFIT1, NDUFB4, SERPINB3, SLC35E2B, RHOC, PABPC1, CSTA,
AKR1C3, SRSF11, BCL6, RPL30, PALLD, OASL, ATP6V1E1, CAV1, BPIFA1, CAPZA1, SLC39A6, TM4SF1, UQCRQ, EIF3D, TMEM258, SCPEP1, ARPC1B, CLINT1, CD2AP, NDUFB6, CAPZA2, LOC728825, TNFSF10, CAPNS1, C5orf15,
NT5C2, NCK1, NPM1, RPL3, ITGAV, IGFBP3, PTHLH, ZBED5, PSMD7, AHNAK2, CYP4B1, CLCA4, NOP10, TMEM59, ANXA4, GABRP, PLK2, NFE2L2, ALCAM, SPP1, CALM2, C11orf58, CDH3, OLA1, PHB2,
GALNT7, MAPK6, SEM1, ALDH2, MT1HL1, GPX4, RPL27, COX7C, PSAP, PTTG1IP, ARPC1A, H2AC6, H2BC12, TKT, SEPTIN2, SEL1L3, SLC25A5, RPL21, SPCS2P4, CXADR, QARS, YWHAZ, FTH1, EIF4A2, LTA4H,
DEK, ERP29, WDR26, ST6GALNAC2, TRAM1, ARPP19, APLP2, UBB, SHC1, SETD1B, SELENOP, GPX1, ARHGDIB, TM9SF3, APEX1, FMR1, DDX5, TMA7, IFITM1, DPYD, BEX3, TIMP1, ESRP1, CXCL10, UBA52,
COMMD8, MTMR6, PTMAP5, EFNA1
